SLITRK1
Homo sapiens, CM4AI KOLF21J CRISPRi Gene Perturbation Atlas, Harmonizome

Up-regulated genes (324):
MUC22, PPP2R5E, PPARA, ABRAXAS2, MATN4, WNT2, FAM216B, CYP2C8, ZBTB7C, MUC13, CGRRF1, IFI30, SLC25A48, XIRP2, PLSCR4, CASZ1, SMIM41, KISS1R, OOEP, GMEB1, CCL5, OSR2, MYBPC1, HEPHL1, POMC,
ICAM5, MS4A4E, DTX4, ACSS1, ACKR2, LPO, SCNN1G, ITGB1, CHRND, IGIP, SWT1, UTS2R, GSTA2, FEZ2, GAD2, ZDHHC11B, NXPH4, PSME3, CORO1A, DRC5, KANK4, NWD1, KCNJ1, ERICH6, PCDHGA3,
CLPSL1, SMPD1, CAPN7, CFAP58, PHOX2A, IGSF10, COX7B, SOX30, ZMYND10, RNASE3, TADA3, CNGA4, OVOL3, PRDM1, CACNA1F, GABRD, DENR, SLC16A8, IL17B, DCDC2, CST4, PIGS, SLC5A12, DELE1, MYORG,
COX7B2, ASL, MAG, FCGR2A, SNAI2, SERPIND1, HRK, TMEM213, PCDHB10, SOWAHB, SLC49A3, CELF6, CSDC2, RAD21L1, SYTL4, ZAR1L, GVQW3, ZNF404, ZFP28, CCR10, NEIL3, ZNF837, DOK2, OR10A5, ASB12,
RAB19, ABCC9, CNTFR, ADGRD2, CMKLR1, SUCLG1, LOC124902436, PROKR1, IMMP2L, DDB1, UCN, TMEM50B, NTPCR, GCM2, KIF16B, PROC, TMEM156, RAD51AP2, HRC, CLSTN2, WNT9B, SPDYA, SLC38A8, TP63, ALLC,
BRICD5, GNG10, CILP2, BCAN, ADCY6, ANAPC2, C1orf74, EGFLAM, STUB1, NACAD, TBCE, COL17A1, HTRA3, RUNDC3A, PRR22, ERMAP, HSD11B1, TRAF1, AUNIP, ADTRP, RAB11A, SGTA, NTNG1, RNASE1, PRDM6,
SHISA3, AFG1L, MRPS17, PCDHA13, RPL12, PCK2, SIGLEC7, RAB3IP, NSG2, PRPS2, MRPL53, GARS1, MIA, SLC34A2, C16orf86, RPL35, PDE11A, ZNF492, PCDHGC3, SP6, SUN2, PDZRN4, EPHA10, RASSF6, CDK4,
CLEC12A, TMEM121, SLC18A3, TRIB3, COLEC10, RENBP, ARL13A, LIF, FCSK, ERVH48-1, ARMH2, LOXL4, COL6A5, TMPRSS11D, SLC45A1, C1orf162, AHSG, GTPBP8, OR56A1, RPS11, ARX, CMC1, TPTE, TGFB1, SLC6A20,
SULT2B1, BET1L, PMP2, RNF227, MTO1, ZNF214, AQP4, CRYAB, TRERF1, STYXL2, EFCAB12, TMEM255A, NPIPB7, SV2C, EDN1, NRROS, NME2, TAS2R43, SCARA5, DERA, CHRDL2, ARGFX, SLC52A1, CDKN2AIP, ZNF146,
RAB36, PCDH19, SLC22A1, PSG3, RSPO3, AGXT2, HLA-DMB, HSF4, HLA-G, USP35, GPAT3, HOGA1, TMPRSS2, SIGLEC15, ZNF331, DBI, RPL22L1, COX6A2, TNFRSF18, KMO, PRAM1, ARRDC2, MYO1G, TIGD3, MEIKIN,
ROM1, EQTN, RHOXF2, CYP4X1, FGF1, FAM24B, RNF17, POU4F1, GCK, ERAS, CCR7, LOXHD1, CFAP97D2, TAF7L, HHLA1, UBR2, LEFTY1, TRAPPC13, EPHA3, FKBP6, ADH4, MLPH, PCDHGB2, CFAP100, ZBTB34,
PLAC1, C1QTNF8, MS4A13, GPR183, SDR16C5, TMEM86B, HNF1A, RASGRP3, CES4A, MST1, SCIMP, CROCC2, PLET1, AGT, MROH5, PASD1, ARPC5, AMZ1, C5AR1, MAPRE2, P2RX7, TMPRSS5, C2orf72, ZNF883, VTCN1,
C11orf91, PAX5, GRAMD1C, KIF26A, ADORA3, MSMP, PSORS1C1, WASHC1, SLC22A4, PLSCR2, SPATA31G1, NDUFS3, ARMC1, CPA5, KCNJ3, MS4A15, TMEM178B, SELENOW, RIPK4, OR4D1, CPHXL, SLC29A4, NDUFAF2, POTEI
